# PSMB2

Organism: Homo sapiens
Source: Harmonizome dataset CM4AI KOLF21J CRISPRi Gene Perturbation Atlas
Set type: gene perturbation
Association: gene-gene perturbation associations by differential expression of gene A following perturbation of gene B
Measurement: gene expression by RNA-seq

proteasome (prosome, macropain) subunit, beta type, 2. The proteasome is a multicatalytic proteinase complex with a highly ordered ring-shaped 20S core structure. The core structure is composed of 4 rings of 28 non-identical subunits; 2 rings are composed of 7 alpha subunits and 2 rings are composed of 7 beta subunits. Proteasomes are distributed throughout eukaryotic cells at a high concentration and cleave peptides in an ATP/ubiquitin-dependent process in a non-lysosomal pathway. An essential function of a modified proteasome, the immunoproteasome, is the processing of class I MHC peptides. This gene encodes a member of the proteasome B-type family, also known as the T1B family, that is a 20S core beta subunit. Multiple alternatively spliced transcript variants encoding distinct isoforms have been found for this gene. [provided by RefSeq, Dec 2010] (NCBI Entrez Gene Database, 5690)

Increased expression (451):
ARHGAP10, COL5A1, C16orf96, JRKL, DUSP7, TRIM26, C19orf33, ELN, QTGAL, ZNF549, CYP2E1, ICA1L, RGMA, BICC1, ERN1, P4HA3, STAC3, ZDHHC6, MTHFSD, CCDC24, SMIM13, CCSER1, NBPF12, TRAF3IP2, EEF1AKMT3,
GGA1, ART5, FAXC, MBD6, AXL, TMEM39B, H4C5, CCN1, TMEM94, SLC5A6, NMNAT2, FER1L5, BACE1, NDRG2, MAP7D2, ZER1, TSSK3, EGFL8, C1orf226, TRPC4, C19orf38, RRAS, NBPF19, UPK3B, PKP3,
MBLAC1, ENPEP, CILP2, IL15RA, PRMT9, LRRTM3, WTIP, CXXC4, PLEKHG4, DACH2, NECAB1, RCBTB2, PCDHB2, HTR6, PLXDC1, AKT1S1, ELL, DPYSL4, CCDC30, PLK3, ARRDC3, SLC3A1, ZSCAN23, CACNB1, B3GALNT1,
ATF5, SLC2A14, NUDT13, TMEM125, TMC8, RNF135, MYO16, EIF1AD, SBF1, BRF1, SLC37A4, ZNF157, GPR108, SLC2A12, ADAMTSL3, CBLC, NUDT8, SYCP3, SH3BP5L, IL17RE, CCDC149, NME6, FCGBP, CCDC60, NT5DC3,
NSMF, RAPSN, CXCL5, NRROS, ANKRD16, C16orf89, KIAA0408, HECTD3, C19orf67, LBP, ZBTB42, CCDC102A, FMO4, RGP1, ARHGEF35, ADGRG6, PLEKHA2, VGLL3, CADM4, PIM3, FKBP7, CASZ1, EDRF1, NOMO2, CSF1,
ANKRA2, REP15, ZNF449, TMEM192, ASB7, TMEM44, ZNF600, USP43, ST6GALNAC4, LRRC75B, TARS3, FLACC1, HROB, TSBP1, H2AC16, TMEM269, SHISAL2A, UQCC5, MSANTD7, TOGARAM2, ATOSB, ENTREP3, SAPCD1, TNFRSF11A, UTP4,
JCAD, NECTIN4, GRAMD2B, TEPSIN, PLAAT1, H2BC9, DRC4, PNPLA5, CRY1, RAB11FIP2, RAB11FIP4, ARHGAP6, CATSPERG, ZIC4, SCRT2, PRKCD, PPIL2, PPIL6, ZSWIM8, ZBTB18, SLC25A19, KLHL32, ANGPT2, USH1C, MICAL1,
PITPNM1, ZDHHC12, EFHB, CHPF2, IFIT1, CCDC97, FAM162B, CLSTN3, SH2B3, PPOX, KTI12, MTMR12, RBM46, C5, CP, SOCS3, GMPR, C1QTNF7, FAS, BRSK2, GDF15, PDE1C, SCIMP, ZNF28, BBS10,
RNF113A, RANBP6, A2M, FRY, TP53TG5, PVR, NIPAL2, OTUB2, POLR3H, SLC52A2, TMEM201, TMEM203, WFDC3, SWSAP1, ZSCAN16, THOP1, HSD17B3, TYSND1, OR2F1, RRH, LMOD3, SLC35C1, PHF1, INPP4B, ENTPD8,
NDNF, C1orf159, DHX16, DCLK3, BDH1, TMEM107, KRT7, BAIAP2, FBXO31, CCSAP, CAV2, MPZL2, CPQ, OGFRL1, ERICH5, NR2C2AP, ADORA1, ZDHHC11B, EFCAB6, TOMM40, TM7SF2, GP6, RAP1GAP, MALT1, CYP46A1,
ABAT, KLHL14, KLHL17, CHMP6, POMT1, GPC5, MOB2, PPAN, NKIRAS2, LHX4, TMEM254, HGSNAT, BTG2, MKRN2OS, CDC42EP1, ABI3, BHMT, EXD1, SPRYD7, AMER1, SPDL1, SCRIB, ACOT11, PLAC8, ITGA9,
MLXIPL, APOBEC2, RAD54L, ARHGEF37, PLEKHF1, MTCP1, ZNF844, FBXL22, FGF1, EIF5AL1, KLC2, KLC4, XIRP2, NRP1, STRA6, SIGLEC10, FCRLB, LRRC4, PLD1, ZNF81, AMDHD2, ZC2HC1C, SULT1C2, OR52A1, ADM2,
GRM5, MICA, SMOX, WBP2NL, DHRS1, FUT4, EPDR1, C19orf84, IRX3, NAGLU, SPIN4, PYGM, PPP1R12C, IFITM10, FRMPD3, SMG8, ANGPTL1, KCNK17, SIAE, MYOZ3, PLEKHH3, ZNF646, NUDT22, FADS3, FAM53B,
TNFRSF10C, USHBP1, ZNF672, CLK4, SLC10A3, SLC22A3, MYL3, FAM110C, EFS, SMYD5, TCEAL5, CD302, TECTA, FZD8, PFKFB4, ABCA12, VSIG10L, SLC27A6, LRTM1, CACFD1, DSCAM, DHRSX, H2AC6, KRCC1, DCAF12,
SGCE, IDH3B, EXOC5, POLR2J3, PIGB, BICRA, FBN1, CUX2, SERPINH1, RFC4, ARAP3, IP6K1, FEN1, DCTN1, KHSRP, RBPJ, PPIL4, SCAND1, RNF168, CMIP, DNER, MAP2K4, VTI1A, SFRP1, FAM120A,
NUP160, CCDC88C, PTBP2, CFAP418, VPS37B, RTKN, ZNF362, CCM2L, RALB, ZNF154, ZNF493, LLGL1, SLC2A8, STK35, SLC15A1, PDGFB, THBS2, CGREF1, NHERF2, GPR137B, ERMP1, TMEM117, LEMD2, CDCA8, SEC14L4,
PAFAH2, AP4E1, CSTF2, NOL10, NDUFAF8, ADAMTS7, CAPRIN1, RBM17, YLPM1, ATIC, TCEAL4, ZFYVE21, SHISA5, CARMIL1, PPP2R2A, DHX40, PPP3CA, ACTG1, PLA2G4C, MAGI3, SNX10, UBAC2, MORC3, TTC23, IGSF9B,
PCSK7, HEATR3, MTM1, MTRFR, IFT80, GARRE1, ARMC6, ISY1, GPX1, SCNN1A, ARHGAP1, APOBEC3C, CACNA1C, CCDC34, PNO1, CENPN, ANKH, OCEL1, CHD9, PTPRA, EMD, SH3BGRL3, SSRP1, P4HA1, TPO,
PSME4

Decreased expression (208):
HPRT1, GNPAT, CEP70, KLHL5, ASPHD1, RBCK1, TRIB2, GCAT, GAS2, CCDC25, PPP1R14A, TSPAN7, SIRAL1, SPINK5, HACD3, KANSL3, NMU, VPS37A, GEMIN6, DRAM2, EXOSC3, IMPDH1, DIS3L, GKAP1, USP16,
CWC22, PHLDB3, ST7, DMC1, MAIP1, PLEKHA7, C10orf88, EMSY, PEX10, ODR4, CENPS, BPNT2, XYLB, LRRC58, ATG14, ANKEF1, WRNIP1, GAS6, RAB2B, FBXW10B, ODAD3, SLC2A10, TSNARE1, STPG4, SLC44A3,
RAB42, BIRC2, SEC24C, CEP170B, CADM3, UFL1, HYI, L3MBTL3, KLHL36, IRF6, PCK2, BEND7, FAM171A2, GPN2, TOR3A, AMPH, PLEKHA3, RBM34, NAB1, JAG1, RBM15, SLFN13, HRH2, UQCRC2, C1orf210,
GBE1, PRKAG1, IFI27L1, ZNF439, PRSS16, GIT1, NEK4, TIGD7, SRD5A1, IGSF9, FGF14, GSTA4, GAB2, IL1RAP, SRRM2, SLC4A4, HMOX1, CCDC157, ARHGAP22, GLTP, BAP1, RPGRIP1L, CDH20, PPP1R13L, MSANTD4,
DLL3, MAP4K1, MPC1, SRRM4, GTF3C1, MOB3B, SNX24, LMAN2, ARFIP1, YTHDF2, GSTZ1, ERAL1, IFT43, LRCH1, RMND5A, ELP4, HTR1F, ZNF730, RHOBTB3, CDC25C, DIMT1, BAZ1A, USP15, RPP21, STIM1,
ADAM10, MAML3, DAP3, IFT52, STK17A, THUMPD3, MACROD1, MYO18A, TMED7, TRIM4, TRIM6, ANKS6, CNOT3, DERA, TICRR, VCPIP1, MMGT1, TLCD3B, ARHGAP25, GOLGA5, GPD2, HEPH, E2F1, PREPL, NR5A2,
TMEM170A, VPS26A, NKTR, ST6GAL1, FOXP1, ESF1, NDC1, CSMD1, EXOC6B, HSP90B1, GATAD2B, XRN1, DAZAP1, PCNT, PHF13, KDR, TXNRD3, ZNF397, MIPEP, TLCD5, TLCD3A, SP110, ADGRG2, DNPH1, GYS1,
ASXL1, RP9, EPHB2, MCM9, ZIC3, SPATA33, CUL9, KIAA1586, CUL4B, HSD17B11, EPS15L1, IFI27L2, AZI2, NUP50, LRPAP1, NINJ1, PRR7, PLOD1, TBC1D2B, ASPM, IGSF8, TENM3, YY1, ANKRD17, ANKRD11,
PPIL1, TMEM178B, DENND10, NTAQ1, RALGAPA1, CHORDC1, FIP1L1, TARDBP
